Organism: Homo sapiens
Source: Enrichr library LINCS L1000 Chem Pert
Set type: genes differentially expressed after treatment with a drug or compound
Resource: https://clue.io/

Up-regulated or higher (80):
PLP1, SLC14A2, AKR1C2, ERC2, CBLL1, CGGBP1, SPN, CYP51A1, DNMT3L, ARID5A, CYP2J2, CAMSAP2, GAR1, NR0B1, THAP11, DRD2, MAIP1, POLR3F, BIRC3, PLXNA1, ADH5, CYP2W1, SPPL2B, RFX1, ADAM10,
DLEC1, ASRGL1, RFPL2, FBXO9, JUN, CDH3, SRGN, CRY2, DPT, PLXDC1, CRTC3, PLSCR4, RENBP, C5, PLOD2, PTK2B, ATP2A3, PLS1, CD33, SIKE1, ADIPOR2, PLS3, GPD2, HDAC6, BTF3P11,
SLC30A10, SSTR3, TFDP1, MNAT1, KAZN, DCAF10, UBE2C, EPOR, COL1A1, SQLE, RBM15B, MVB12B, SLC3A2, GREM2, ALDH3A1, HSD17B11, FBXW10B, SLC22A1, GRID2, HFE, APOE, TMEM109, SNCA, GDI2, CCDC144A,
NR0B2, RASGRF1, RASA1, TRIM13, AP3S2

Down-regulated or lower (49):
- LYRM1 (LYR motif containing 1)
- IGF1R (insulin like growth factor 1 receptor)
- KLF9 (KLF transcription factor 9)
- CCND2 (cyclin D2)
- ITIH4 (inter-alpha-trypsin inhibitor heavy chain 4)
- ATP8B4 (ATPase phospholipid transporting 8B4 (putative))
- CADM4 (cell adhesion molecule 4)
- KARS1 (lysyl-tRNA synthetase 1)
- EML3 (EMAP like 3)
- SPICE1 (spindle and centriole associated protein 1)
- CENPC (centromere protein C)
- APOA1 (apolipoprotein A1)
- ITPR1 (inositol 1,4,5-trisphosphate receptor type 1)
- IGFALS (insulin like growth factor binding protein acid labile subunit)
- ARID4B (AT-rich interaction domain 4B)
- EXOG (exo/endonuclease G)
- PPP2R1B (protein phosphatase 2 scaffold subunit Abeta)
- IL6ST (interleukin 6 cytokine family signal transducer)
- CHML (CHM like Rab escort protein)
- SNHG20 (small nucleolar RNA host gene 20)
- P2RY13 (purinergic receptor P2Y13)
- DNAJC1 (DnaJ heat shock protein family (Hsp40) member C1)
- GUK1 (guanylate kinase 1)
- PMS2P5 (PMS1 homolog 2, mismatch repair system component pseudogene 5)
- KCND3 (potassium voltage-gated channel subfamily D member 3)
- TXNRD1 (thioredoxin reductase 1)
- DTNA (dystrobrevin alpha)
- SIGLEC8 (sialic acid binding Ig like lectin 8)
- GPRASP3 (G protein-coupled receptor associated sorting protein family member 3)
- LHCGR (luteinizing hormone/choriogonadotropin receptor)
- MPP3 (MAGUK p55 scaffold protein 3)
- GRN (granulin precursor)
- BRD3OS (BRD3 opposite strand)
- LMO4 (LIM domain only 4)
- MOG (myelin oligodendrocyte glycoprotein)
- CD84 (CD84 molecule)
- IL13RA1 (interleukin 13 receptor subunit alpha 1)
- DKC1 (dyskerin pseudouridine synthase 1)
- DNASE1L1 (deoxyribonuclease 1 like 1)
- HAX1 (HCLS1 associated protein X-1)
- HAVCR1 (hepatitis A virus cellular receptor 1)
- ABCB6 (ATP binding cassette subfamily B member 6 (LAN blood group))
- MPC2 (mitochondrial pyruvate carrier 2)
- CCNC (cyclin C)
- BID (BH3 interacting domain death agonist)
- AKR1C1 (aldo-keto reductase family 1 member C1)
- AGPAT3 (1-acylglycerol-3-phosphate O-acyltransferase 3)
- PRR5 (proline rich 5)
- ANKRA2 (ankyrin repeat family A member 2)

Gene set: CPC001 HA1E 6H-rottlerin ncgc00025228-11-10.0
